# BRD-K84709232_Caffeic acid phenethyl ester_VCAP_6.0_h_10.0_um

Organism: Homo sapiens
Source: Harmonizome dataset LINCS L1000 CMAP Signatures of Differentially Expressed Genes for Small Molecules
Set type: small molecule perturbation
Association: gene-small molecule associations by differential expression of gene following small molecule perturbation
Measurement: gene expression by L1000 assay

Increased expression (28):
TXNRD1, XIST, LAMP3, MFAP5, SMC1A, CRELD2, GCLM, HMOX1, HSPA6, PFKFB3, SGK1, AKR1C2, RELB, GPRC5A, SLC7A11, KDM3A, IL32, CEMIP, BNIP3, DDIT4, ADM, AKR1C3, SLC7A5, GPX2, SULF1,
INSIG1, COL11A1, CD55

Decreased expression (8):
- CD24 (CD24 molecule)
- FASTKD5 (FASTK mitochondrial RNA regulator 5)
- FRZB (frizzled related protein)
- HOMER2 (homer scaffold protein 2)
- PODXL (podocalyxin like)
- PTN (pleiotrophin)
- SCGB2A1 (secretoglobin family 2A member 1)
- UGT2B28 (UDP glucuronosyltransferase family 2 member B28)
